# CPC006 HCT116 6H-BRD-K49371609-0.09

Organism: Homo sapiens
Source: Enrichr library LINCS L1000 Chem Pert
Set type: genes differentially expressed after treatment with a drug or compound
Resource: https://clue.io/

Up-regulated or higher (74):
- ABCA1 (ATP binding cassette subfamily A member 1)
- ABCC6 (ATP binding cassette subfamily C member 6)
- ABCE1 (ATP binding cassette subfamily E member 1)
- ACKR4 (atypical chemokine receptor 4)
- ADIPOR2 (adiponectin receptor 2)
- AMDHD2 (amidohydrolase domain containing 2)
- APMAP (adipocyte plasma membrane associated protein)
- APOA1 (apolipoprotein A1)
- ARHGAP26 (Rho GTPase activating protein 26)
- ASAP2 (ArfGAP with SH3 domain, ankyrin repeat and PH domain 2)
- BBIP1 (BBSome interacting protein 1)
- CASKIN2 (CASK interacting protein 2)
- CD40 (CD40 molecule)
- CDC14B (cell division cycle 14B)
- CDK5R1 (cyclin dependent kinase 5 regulatory subunit 1)
- CEP72 (centrosomal protein 72)
- CLCNKB (chloride voltage-gated channel Kb)
- CLN3 (CLN3 lysosomal/endosomal transmembrane protein, battenin)
- CLOCK (clock circadian regulator)
- CNOT7 (CCR4-NOT transcription complex subunit 7)
- COCH (cochlin)
- COL4A3 (collagen type IV alpha 3 chain)
- COLQ (collagen like tail subunit of asymmetric acetylcholinesterase)
- COX7A2 (cytochrome c oxidase subunit 7A2)
- COX7B (cytochrome c oxidase subunit 7B)
- COX7C (cytochrome c oxidase subunit 7C)
- DRD1 (dopamine receptor D1)
- DSP (desmoplakin)
- EIF3M (eukaryotic translation initiation factor 3 subunit M)
- ENPP1 (ectonucleotide pyrophosphatase/phosphodiesterase 1)
- EPS15 (epidermal growth factor receptor pathway substrate 15)
- ERC2-IT1 (ERC2 intronic transcript 1)
- FAM234B (family with sequence similarity 234 member B)
- HLA-DRA (major histocompatibility complex, class II, DR alpha)
- HNRNPA3 (heterogeneous nuclear ribonucleoprotein A3)
- HTR2C (5-hydroxytryptamine receptor 2C)
- HTR3A (5-hydroxytryptamine receptor 3A)
- ID4 (inhibitor of DNA binding 4)
- IDH3A (isocitrate dehydrogenase (NAD(+)) 3 catalytic subunit alpha)
- INPP5D (inositol polyphosphate-5-phosphatase D)
- INPP5E (inositol polyphosphate-5-phosphatase E)
- KCND3 (potassium voltage-gated channel subfamily D member 3)
- LIG3 (DNA ligase 3)
- LMF2 (lipase maturation factor 2)
- LMO4 (LIM domain only 4)
- LOC100170939
- LOX (lysyl oxidase)
- METTL4 (methyltransferase 4, N6-adenosine)
- MFNG (MFNG O-fucosylpeptide 3-beta-N-acetylglucosaminyltransferase)
- MVB12B (multivesicular body subunit 12B)
- NR3C1 (nuclear receptor subfamily 3 group C member 1)
- NR3C2 (nuclear receptor subfamily 3 group C member 2)
- NRSN2 (neurensin 2)
- NRTN (neurturin)
- NSUN6 (NOP2/Sun RNA methyltransferase 6)
- P2RY14 (purinergic receptor P2Y14)
- PLGRKT (plasminogen receptor with a C-terminal lysine)
- PMPCA (peptidase, mitochondrial processing subunit alpha)
- PNLIPRP2 (pancreatic lipase related protein 2 (gene/pseudogene))
- POU3F2 (POU class 3 homeobox 2)
- PPID (peptidylprolyl isomerase D)
- PTPRO (protein tyrosine phosphatase receptor type O)
- RPAP1 (RNA polymerase II associated protein 1)
- RTN3 (reticulon 3)
- TAF1D (TATA-box binding protein associated factor, RNA polymerase I subunit D)
- TMEM230 (transmembrane protein 230)
- TNFRSF25 (TNF receptor superfamily member 25)
- ZNF783 (zinc finger protein 783)
- ZNF787 (zinc finger protein 787)
- ZNF79 (zinc finger protein 79)
- ZNHIT2 (zinc finger HIT-type containing 2)
- ZNHIT3 (zinc finger HIT-type containing 3)
- ZNHIT6 (zinc finger HIT-type containing 6)
- ZWILCH (zwilch kinetochore protein)

Down-regulated or lower (128):
ADAM10, ADAM17, ADAM23, ADCY1, AGRP, AHNAK, AKR1C1, ALOX12, AMACR, ANO2, ANXA11, ANXA5, AP1M2, AP3S2, APOO, AQP1, ARHGAP28, ARID4B, ARL1, ARPC2, ART1, ASPN, ATG9A, ATP6V1D, BHLHE40,
BSPRY, C3, CA12, CARMIL1, CCHCR1, CCND3, CCR9, CDK7, CDKN1C, CENPC, CHIC2, CHMP6, CLASP2, CLCA2, CLP1, CNMD, COL9A2, COQ8B, CREB3L1, CREBL2, CSNK1A1, CSRP1, CTF1, CTSD, CUL4B,
CYLD, CYP27B1, DDIT4, DEGS1, DHRS2, DICER1, DMAC2L, DSG2, EDA2R, EED, EGFR, ELF5, EML3, FKBP4, FLNB, FNBP1, FOXA2, FTCD, FUBP3, FUS, GALNT2, GK, GYS1, HEBP1, HERC6,
HFE, HLTF, HOXD10, HSP90B1, HSPH1, IGHM, INPP1, IPO13, IPO9, JMJD6, JPT2, KAT6A, KLF9, KLHL21, KPNB1, LAGE3, LIPA, MROH7, NPEPL1, NREP, PAK6, PARP1, PAX8, PHGDH, PIGH,
PKLR, PSMD2, PSME2, PTK2B, RAB11B, REEP4, RFX5, RGS5, RHOV, RPA1, RPL18, RREB1, RXYLT1, SLC25A14, SLC3A2, SORBS3, SOX11, STAT5B, TCF3, TGFB3, TIMP2, TRIB1, UBQLN2, WNT7A, WSB2,
ZNF365, ZNF586, ZNF768
